# saquinavir-5770

Organism: Homo sapiens
Source: Harmonizome dataset CMAP Signatures of Differentially Expressed Genes for Small Molecules
Set type: small molecule perturbation
Association: gene-small molecule associations by differential expression of gene following small molecule perturbation
Measurement: gene expression by microarray

Increased expression (98):
- FBXO21 (F-box protein 21)
- ZNF747 (zinc finger protein 747)
- SLC9A2 (solute carrier family 9 member A2)
- COL3A1 (collagen type III alpha 1 chain)
- MAGI1 (membrane associated guanylate kinase, WW and PDZ domain containing 1)
- PRPF18 (pre-mRNA processing factor 18)
- MBNL2 (muscleblind like splicing regulator 2)
- KLF4 (KLF transcription factor 4)
- GGT1 (gamma-glutamyltransferase 1)
- SPOCK2 (SPARC (osteonectin), cwcv and kazal like domains proteoglycan 2)
- LUZP4 (leucine zipper protein 4)
- IL1A (interleukin 1 alpha)
- CRKL (CRK like proto-oncogene, adaptor protein)
- TXNRD3 (thioredoxin reductase 3)
- MYL4 (myosin light chain 4)
- ATP10A (ATPase phospholipid transporting 10A (putative))
- SYNGR1 (synaptogyrin 1)
- TRIM29 (tripartite motif containing 29)
- DCT (dopachrome tautomerase)
- KCNAB1 (potassium voltage-gated channel subfamily A regulatory beta subunit 1)
- CDK5R2 (cyclin dependent kinase 5 regulatory subunit 2)
- CDKN1C (cyclin dependent kinase inhibitor 1C)
- ELSPBP1 (epididymal sperm binding protein 1)
- GSN-AS1 (GSN antisense RNA 1)
- RNF40 (ring finger protein 40)
- POU2F2 (POU class 2 homeobox 2)
- IGL (immunoglobulin lambda locus)
- IGLV1-44 (immunoglobulin lambda variable 1-44)
- GRM1 (glutamate metabotropic receptor 1)
- MYRF (myelin regulatory factor)
- CACNB1 (calcium voltage-gated channel auxiliary subunit beta 1)
- HCRTR2 (hypocretin receptor 2)
- IL12A (interleukin 12A)
- CNGA1 (cyclic nucleotide gated channel subunit alpha 1)
- KCND3 (potassium voltage-gated channel subfamily D member 3)
- CACNA1I (calcium voltage-gated channel subunit alpha1 I)
- LILRA2 (leukocyte immunoglobulin like receptor A2)
- ETS1 (ETS proto-oncogene 1, transcription factor)
- MED25 (mediator complex subunit 25)
- TSC22D2 (TSC22 domain family member 2)
- PRSS50 (serine protease 50)
- MR1 (major histocompatibility complex, class I-related)
- CPZ (carboxypeptidase Z)
- TASL (TLR adaptor interacting with endolysosomal SLC15A4)
- OGDHL (oxoglutarate dehydrogenase L)
- PLXNB2 (plexin B2)
- SLC12A4 (solute carrier family 12 member 4)
- TSC22D3 (TSC22 domain family member 3)
- LRP1 (LDL receptor related protein 1)
- LGALS8 (galectin 8)
- SLC48A1 (solute carrier family 48 member 1)
- ADAM22 (ADAM metallopeptidase domain 22)
- CD58 (CD58 molecule)
- LSP1 (lymphocyte specific protein 1)
- PAX2 (paired box 2)
- MAP7D3 (MAP7 domain containing 3)
- UGT2B15 (UDP glucuronosyltransferase family 2 member B15)
- SAYSD1 (SAYSVFN motif domain containing 1)
- TGM4 (transglutaminase 4)
- APOC1 (apolipoprotein C1)
- HOOK1 (hook microtubule tethering protein 1)
- SLC17A7 (solute carrier family 17 member 7)
- CD6 (CD6 molecule)
- CD79B (CD79b molecule)
- SEMA6A (semaphorin 6A)
- TCL6 (T cell leukemia/lymphoma 6)
- ALOX5AP (arachidonate 5-lipoxygenase activating protein)
- LRRC23 (leucine rich repeat containing 23)
- PRM1 (protamine 1)
- TECPR2 (tectonin beta-propeller repeat containing 2)
- HRH4 (histamine receptor H4)
- PTPN21 (protein tyrosine phosphatase non-receptor type 21)
- PBX2 (PBX homeobox 2)
- MFAP3 (microfibril associated protein 3)
- HLA-DOA (major histocompatibility complex, class II, DO alpha)
- TRMT9B (tRNA methyltransferase 9B (putative))
- H2BC15 (H2B clustered histone 15)
- XPNPEP1 (X-prolyl aminopeptidase 1)
- RERE (arginine-glutamic acid dipeptide repeats)
- SLC45A2 (solute carrier family 45 member 2)
- NLRP1 (NLR family pyrin domain containing 1)
- GRIP2 (glutamate receptor interacting protein 2)
- ASIC4 (acid sensing ion channel subunit family member 4)
- SLC39A9 (solute carrier family 39 member 9)
- CLOCK (clock circadian regulator)
- GK (glycerol kinase)
- HECW1 (HECT, C2 and WW domain containing E3 ubiquitin protein ligase 1)
- ARG1 (arginase 1)
- ZNF529 (zinc finger protein 529)
- FGF1 (fibroblast growth factor 1)
- MAPK8 (mitogen-activated protein kinase 8)
- INHBC (inhibin subunit beta C)
- UCP1 (uncoupling protein 1)
- ZP2 (zona pellucida glycoprotein 2)
- LPAR4 (lysophosphatidic acid receptor 4)
- SLCO1A2 (solute carrier organic anion transporter family member 1A2)
- KCNV2 (potassium voltage-gated channel modifier subfamily V member 2)
- LAMA4 (laminin subunit alpha 4)

Decreased expression (100):
- ALS2CL (ALS2 C-terminal like)
- ANKFY1 (ankyrin repeat and FYVE domain containing 1)
- ANKRD2 (ankyrin repeat domain 2)
- APLP1 (amyloid beta precursor like protein 1)
- ARHGEF16 (Rho guanine nucleotide exchange factor 16)
- ASB13 (ankyrin repeat and SOCS box containing 13)
- ATAT1 (alpha tubulin acetyltransferase 1)
- AXIN1 (axin 1)
- BRAF (B-Raf proto-oncogene, serine/threonine kinase)
- C5 (complement C5)
- CBL (Cbl proto-oncogene)
- CLEC2B (C-type lectin domain family 2 member B)
- CLN6 (CLN6 transmembrane ER protein)
- CMKLR2 (chemerin chemokine-like receptor 2)
- CNIH3 (cornichon family AMPA receptor auxiliary protein 3)
- COLGALT2 (collagen beta(1-O)galactosyltransferase 2)
- CYP2J2 (cytochrome P450 family 2 subfamily J member 2)
- DCAF4 (DDB1 and CUL4 associated factor 4)
- DDX54 (DEAD-box helicase 54)
- DDX6 (DEAD-box helicase 6)
- EGF (epidermal growth factor)
- EIF5A2 (eukaryotic translation initiation factor 5A2)
- ELOVL4 (ELOVL fatty acid elongase 4)
- ELP6 (elongator acetyltransferase complex subunit 6)
- EPPK1 (epiplakin 1)
- FAM50B (family with sequence similarity 50 member B)
- FBXW7 (F-box and WD repeat domain containing 7)
- FKBP10 (FKBP prolyl isomerase 10)
- GALT (galactose-1-phosphate uridylyltransferase)
- GNG4 (G protein subunit gamma 4)
- GPRASP1 (G protein-coupled receptor associated sorting protein 1)
- GSTCD (glutathione S-transferase C-terminal domain containing)
- H1-3 (H1.3 linker histone, cluster member)
- H3C8 (H3 clustered histone 8)
- HIRA (histone cell cycle regulator)
- HMOX1 (heme oxygenase 1)
- HOMER2 (homer scaffold protein 2)
- IFNA14 (interferon alpha 14)
- INO80D (INO80 complex subunit D)
- ITPKC (inositol-trisphosphate 3-kinase C)
- KIFC1 (kinesin family member C1)
- KPTN (kaptin, actin binding protein)
- LOC257152
- LOC730101 (uncharacterized LOC730101)
- LRP3 (LDL receptor related protein 3)
- LRP5 (LDL receptor related protein 5)
- MAST3 (microtubule associated serine/threonine kinase 3)
- MATN3 (matrilin 3)
- MCM9 (minichromosome maintenance 9 homologous recombination repair factor)
- ME3 (malic enzyme 3)
- MXRA8 (matrix remodeling associated 8)
- NABP1 (nucleic acid binding protein 1)
- NDRG4 (NDRG family member 4)
- NEAT1 (nuclear paraspeckle assembly transcript 1)
- NOL12 (nucleolar protein 12)
- NPDC1 (neural proliferation, differentiation and control 1)
- NT5M (5',3'-nucleotidase, mitochondrial)
- PAK3 (p21 (RAC1) activated kinase 3)
- PAQR6 (progestin and adipoQ receptor family member 6)
- PCSK7 (proprotein convertase subtilisin/kexin type 7)
- PDE12 (phosphodiesterase 12)
- PGGT1B (protein geranylgeranyltransferase type I subunit beta)
- PHEX (phosphate regulating endopeptidase X-linked)
- PODXL2 (podocalyxin like 2)
- POLH (DNA polymerase eta)
- POLR1HASP (POLR1H antisense, pseudogene)
- RGCC (regulator of cell cycle)
- RPL23AP32 (ribosomal protein L23a pseudogene 32)
- RTL10 (retrotransposon Gag like 10)
- RTL8A (retrotransposon Gag like 8A)
- RUSC2 (RUN and SH3 domain containing 2)
- SCD5 (stearoyl-CoA desaturase 5)
- SDC3 (syndecan 3)
- SETBP1 (SET binding protein 1)
- SLC36A1 (solute carrier family 36 member 1)
- SMARCD3 (SWI/SNF related BAF chromatin remodeling complex subunit D3)
- SNHG20 (small nucleolar RNA host gene 20)
- SRD5A3 (steroid 5 alpha-reductase 3)
- STARD3 (StAR related lipid transfer domain containing 3)
- STEEP1 (STING1 ER exit protein 1)
- TEAD3 (TEA domain transcription factor 3)
- TMEM53 (transmembrane protein 53)
- TNKS2 (tankyrase 2)
- TNRC6B (trinucleotide repeat containing adaptor 6B)
- TRMT2A (tRNA methyltransferase 2A)
- TSC22D4 (TSC22 domain family member 4)
- TUBA3C (tubulin alpha 3c)
- UAP1L1 (UDP-N-acetylglucosamine pyrophosphorylase 1 like 1)
- USP27X (ubiquitin specific peptidase 27 X-linked)
- USP5 (ubiquitin specific peptidase 5)
- VPS35L (VPS35 endosomal protein sorting factor like)
- XAB2 (XPA binding protein 2)
- XYLT2 (xylosyltransferase 2)
- ZBTB6 (zinc finger and BTB domain containing 6)
- ZFP69B (ZFP69 zinc finger protein B)
- ZNF107 (zinc finger protein 107)
- ZNF141 (zinc finger protein 141)
- ZNF276 (zinc finger protein 276)
- ZNF350 (zinc finger protein 350)
- ZNF76 (zinc finger protein 76)
